Organism: Homo sapiens
Source: Enrichr library LINCS L1000 Chem Pert Consensus Sigs
Set type: genes differentially expressed after treatment with a drug or compound
Resource: https://maayanlab.cloud/sigcom-lincs/#/Download

Up-regulated or higher (245):
ABCC3 ACTA1 ACTC1 ACTN1 ADM AFP AHNAK AKAP7 AKAP8L AKR1B1 AMIGO2 ANXA6 APOA2 APOB APOL2 ARG2 ARHGEF2 ARPC1B ASNS ATF3 ATF4 ATP1B1 ATP8B1 AXL BAG3
BASP1 BEX1 BEX3 BLVRA BST2 BTG1 CA11 CBS CCDC92 CCN1 CCN2 CD151 CD9 CDC42SE1 CDH1 CFD CHAC1 CHST15 CITED2 CLEC11A CLGN CNN2 COL10A1 COL11A1 COL4A5
COLEC12 CPS1 CREG1 CSRP1 CST3 CTBP2 CTNNB1 CXCL8 CXCR4 CYP1B1 DDIT4 DDX3Y DES DNAJB1 DNM1 DNMT3B DRAM1 DUSP1 ECM1 EEF1A2 ENO2 ENO3 ETV1 FADS3 FAM13A
FBP1 FHL2 FLNA FN1 FOLR1 FOSB G6PD GADD45B GDF15 GLIPR1 GLRX GPX1 GPX3 GSAP HACD1 HAMP HMGA1 HMOX1 HOOK2 HOXB6 HSPA6 HSPA8 HSPB1 HSPB8 ID1
IER3 IFITM2 IGF2BP3 IGFBP1 IRS1 IRS2 ISG15 ITGB1 ITPR3 JCHAIN JUN KRT18 KRT19 KRT7 KRT8 LAPTM4B LGALS3 LGR5 LIMCH1 LMNA LOX LOXL1 LOXL2 LTBP3 MAFB
MAFF MAOA MAP4K4 MDK MEIS1 MMP11 MMP9 MOCOS MSLN MTHFD2 MXRA8 MYH2 MYOF NAP1L1 NELL2 NIPSNAP1 NNMT NOTCH2NLA NPDC1 NPIPB3 NQO1 NR4A2 NUCKS1 NUPR1 OLFML3
PALLD PALM PCGF2 PDE4DIP PDGFC PDIA3 PDLIM3 PDLIM5 PFKFB3 PFKM PFKP PFN2 PHGDH PHLDA1 PHLDA2 PIR PKM PLEKHB1 PNP PODXL PRDX1 PRELP PTER PTPRM PYCR1
PYGL RAB25 RAB29 RAB31 RAB3B RAP1GAP RAP2B RCN1 RGCC RGS1 RGS10 RGS2 RHOBTB3 RHOF RNASE2 RPS6KA1 RTN3 RTN4 RUNX1 S100P SAT1 SCD SEL1L3 SERPINH1 SETD5
SFXN3 SINHCAF SLC1A1 SLC2A3 SLC2A5 SLC35F2 SLC39A4 SLC50A1 SLC75A1 SLC7A11 SLC7A5 SNCA SPP1 STC2 STK26 STX1A SVIL TALDO1 TFPI THBS1 TIPARP TKT TM4SF1 TMBIM1 TMEM14A
TMEM158 TNFAIP8 TNFRSF12A TNNC1 TNNI2 TNNT1 TPM2 TPM4 TRAF5 TSPAN4 TUBA4A TUBB6 TXNRD1 UBQLN2 VGLL4 WEE1 WNT5A XBP1 ZMYM2 ZNF160

Down-regulated or lower (247):
ABCA1, POLR2I, CXCL5, AUTS2, CDK4, NUP88, NDUFB6, IFT25, ACAT1, FN3KRP, CES2, GATM, PCNA, IL13RA2, GOLT1B, TDO2, HERC2, TMEM147, MPC1, EGFL6, PAXIP1, CNPY3, AQP1, SERPINB4, CLCA2,
ARFGEF2, SRM, SMCHD1, AGPAT5, PPIF, NID1, ANKRA2, IFIH1, HTRA2, DEPTOR, MEOX2, CLCA4, MAN1A1, NCK1, CRNKL1, PTGDS, YIF1A, HMBOX1, TIMM13, RCN2, UQCRQ, NEBL, SLC35D1, IL1R2, ATP5F1D,
ALDH1A1, EIF3K, IDH3A, S100A2, ZZEF1, KLHDC2, MPZL2, TOMM70, TERF2IP, TLR4, UBA5, MCOLN1, SAP30L, SOSTDC1, ERGIC2, MAN2A1, COL15A1, DLAT, TCF4, S100A8, UQCR11, KRT6A, TRIM29, MGP, ACSL3,
AUH, EDN3, KCNJ2, CCR2, CANT1, POP7, SERPINB3, SPRR1A, SRP72, SACM1L, TMEM176A, C1QBP, GPNMB, SF3B2, SPRR2B, CDK7, KCNJ15, GZMB, SLC2A10, LAMP3, FASTKD3, NDUFS7, SNRPB, PLAGL1, FABP5,
ATP10D, FAM3C, DEFB1, DHX40, CALML3, ZNF304, LRPPRC, LAMP5, RAB40B, RETREG2, CXCL14, CD1E, TOGARAM1, EBNA1BP2, PKP4, DNAJA3, ATMIN, COL3A1, SERPINA3, SCYL2, HSD17B12, GRPEL1, RELB, GNE, PI3,
KRT5, RECQL, COL21A1, GOLIM4, B2M, UVRAG, ZIC1, TLE4, HLA-DQA1, SCML1, AASDHPPT, SCAND1, APOBEC3G, MAGEA12, TP63, POLE3, MRPL13, EIF2AK3, AP5M1, P2RY14, CD96, IL1R1, EPB41L3, SNX7, TBCB,
STK38L, CPA3, QDPR, SCGB2A2, NDUFV2, ARHGAP1, CPD, PTPRZ1, IGFBP5, MAGEA6, LTF, COX6B1, LZTFL1, MXRA5, SLC61A1, IMP4, KRT14, GPM6B, CD8A, NDUFV1, TKTL1, CDC25A, KRT10, WDR12, PWP1,
ATP6V1D, CCP110, CEP57, CXCL13, TIMM8B, GPR171, CEACAM7, ZNF586, CSF2RB, GNAS, SERPINA5, CLU, MTUS1, SUV39H1, MRPS12, CHEK1, CEACAM1, WIPI1, MAGEA11, DPP8, S100A9, ELP1, CHST2, RGS5, DPH2,
CLUH, CFB, CPB1, SLC12A2, NDUFS3, MYCBP, MRPL11, RBM42, ENPP2, POLRMT, PPP1R16B, ATOX1, FGFR3, SPARCL1, PSMC4, AFG2B, TMEM258, SELENOP, RNF167, SSX1, SLIT2, MRPL39, JAM3, CHRNA3, FA2H,
PCSK6, CNN3, TMX4, ROBO1, SEC14L1, ATP5PF, NDUFAB1, EXOSC4, VPS4B, MAGEA3, TNFAIP6, PEX11B, CX3CL1, TMEM176B, TSPAN7, SLC6A15, UBR7, COX5B, SPRR1B, CCN3, GSPT2, LIN37

Gene list: BG-1024
